Neratinib (maleate)_C-33 A
Homo sapiens, Harmonizome dataset Tahoe Therapeutics Tahoe 100M Perturbation Atlas

Neratinib (maleate) perturbation in C-33 A cell line (Tahoe Therapeutics)

Set type: drug perturbation
Association: gene-drug perturbation associations by differential expression of gene following drug perturbation
Measurement: gene expression by RNA-seq

Increased expression (100):
SLIT2, COL5A2, TENM3, CTNNA2, ERBB4, IMMP2L, SCD, APBB2, CADM2, ARHGAP32, DST, HSP90AA1, PCBP2, GARS1, ANK2, CDH18, MAP1B, HSP90AB1, PSAT1, ANKS1B, AUTS2, DOCK3, IARS1, AGAP1, HSPA9,
ANKRD11, RAPGEF2, NEBL, CTNNA1, TRIO, SHROOM3, CELF2, MTHFD2, CEP112, CDC42BPA, SOX5, NALF1, MTHFD1L, AARS1, TBC1D5, ARID1B, CTNNA3, WWOX, GAB2, N4BP2L2, DCDC2, BCAT1, DYNC2H1, EIF2AK2, EIF4G3,
ZFAND3, XPOT, BACH2, SLC7A1, KCNH5, NRG1, LARS1, TXNRD1, CUX1, YWHAH, CLIC4, SESN2, NIBAN1, ASNS, NCOR1, HSPD1, RPS18, LRBA, ATF4, EIF4G2, XKR6, ADAR, NPM1, NARS1, EEF2,
APP, RANBP17, TPM4, EXOC6B, TEAD1, POTEF, SMG1, HSPA5, RPL3, SLC7A11, MARS1, ZNF608, YARS1, ZNF644, KMT2C, FHIT, ERC1, CALD1, DNAJC5, CARS1, RBFOX2, PRELID2, MAP4, FLNA, BNC2

Decreased expression (100):
- GAPDH (glyceraldehyde-3-phosphate dehydrogenase)
- PTMA (prothymosin alpha)
- RPS8 (ribosomal protein S8)
- RPLP1 (ribosomal protein lateral stalk subunit P1)
- RPS6 (ribosomal protein S6)
- NR2F1 (nuclear receptor subfamily 2 group F member 1)
- NPAS3 (neuronal PAS domain protein 3)
- EGR1 (early growth response 1)
- SLC2A3 (solute carrier family 2 member 3)
- RPL11 (ribosomal protein L11)
- NR4A3 (nuclear receptor subfamily 4 group A member 3)
- RPS24 (ribosomal protein S24)
- RPL34 (ribosomal protein L34)
- SOX4 (SRY-box transcription factor 4)
- MYL12B (myosin light chain 12B)
- TPT1 (tumor protein, translationally-controlled 1)
- HSP90B1 (heat shock protein 90 beta family member 1)
- ATP11A (ATPase phospholipid transporting 11A)
- RAD51B (RAD51 paralog B)
- RPL28 (ribosomal protein L28)
- RPLP2 (ribosomal protein lateral stalk subunit P2)
- RPL35A (ribosomal protein L35a)
- HNRNPH1 (heterogeneous nuclear ribonucleoprotein H1)
- RBPJ (recombination signal binding protein for immunoglobulin kappa J region)
- RPL5 (ribosomal protein L5)
- RPS29 (ribosomal protein S29)
- RPL9 (ribosomal protein L9)
- RPS19 (ribosomal protein S19)
- RPL13A (ribosomal protein L13a)
- RPL32 (ribosomal protein L32)
- HMGB1 (high mobility group box 1)
- SLF1 (SMC5/6 complex localization factor 1)
- RPL26 (ribosomal protein L26)
- WDR45B (WD repeat domain 45B)
- RPS11 (ribosomal protein S11)
- STAT1 (signal transducer and activator of transcription 1)
- RPL36 (ribosomal protein L36)
- RPS16 (ribosomal protein S16)
- PNISR (PNN interacting serine and arginine rich protein)
- TTC3 (tetratricopeptide repeat domain 3)
- NGLY1 (N-glycanase 1)
- RPL7A (ribosomal protein L7a)
- RPS21 (ribosomal protein S21)
- KDM3A (lysine demethylase 3A)
- RPS15 (ribosomal protein S15)
- RPS27A (ribosomal protein S27a)
- NR5A2 (nuclear receptor subfamily 5 group A member 2)
- RNMT (RNA guanine-7 methyltransferase)
- RBM25 (RNA binding motif protein 25)
- RPL12 (ribosomal protein L12)
- RPL23 (ribosomal protein L23)
- KHDRBS1 (KH RNA binding domain containing, signal transduction associated 1)
- UBR5 (ubiquitin protein ligase E3 component n-recognin 5)
- RPS5 (ribosomal protein S5)
- RPL30 (ribosomal protein L30)
- MAP3K14 (mitogen-activated protein kinase kinase kinase 14)
- TET2 (tet methylcytosine dioxygenase 2)
- RPS25 (ribosomal protein S25)
- VDAC1 (voltage dependent anion channel 1)
- RPS28 (ribosomal protein S28)
- RPS23 (ribosomal protein S23)
- SYAP1 (synapse associated protein 1)
- HHIP (hedgehog interacting protein)
- PDGFA (platelet derived growth factor subunit A)
- RPL38 (ribosomal protein L38)
- EGLN1 (egl-9 family hypoxia inducible factor 1)
- RAP1B (RAP1B, member of RAS oncogene family)
- STAT3 (signal transducer and activator of transcription 3)
- RPS4X (ribosomal protein S4 X-linked)
- GBE1 (1,4-alpha-glucan branching enzyme 1)
- WSB1 (WD repeat and SOCS box containing 1)
- RPL31 (ribosomal protein L31)
- BRWD3 (bromodomain and WD repeat domain containing 3)
- RPL8 (ribosomal protein L8)
- FAM162A (family with sequence similarity 162 member A)
- SNX3 (sorting nexin 3)
- PHIP (PHIP subunit of CUL4-Ring ligase complex)
- RPL36A (ribosomal protein L36a)
- ATP5F1E (ATP synthase F1 subunit epsilon)
- RPL27A (ribosomal protein L27a)
- ARB2A (ARB2 cotranscriptional regulator A)
- RPL37A (ribosomal protein L37a)
- ARL6IP1 (ARL6 interacting reticulophagy regulator 1)
- MAP3K2 (mitogen-activated protein kinase kinase kinase 2)
- UQCRB (ubiquinol-cytochrome c reductase binding protein)
- RPL19 (ribosomal protein L19)
- TRMT112 (tRNA methyltransferase activator subunit 11-2)
- RAB1A (RAB1A, member RAS oncogene family)
- RPL39 (ribosomal protein L39)
- RPL17-C18orf32 (RPL17-C18orf32 readthrough)
- DNAJC1 (DnaJ heat shock protein family (Hsp40) member C1)
- GUK1 (guanylate kinase 1)
- HNRNPA1 (heterogeneous nuclear ribonucleoprotein A1)
- HMGB2 (high mobility group box 2)
- RPLP0 (ribosomal protein lateral stalk subunit P0)
- MIDN (midnolin)
- CEP95 (centrosomal protein 95)
- SEPTIN7 (septin 7)
- RPS13 (ribosomal protein S13)
- ST13 (ST13 Hsp70 interacting protein)
